HIPK1
Homo sapiens, Enrichr library LINCS L1000 CRISPR KO Consensus Sigs

Set type: genes differentially expressed after knockdown, knockout, mutation or overexpression of the named gene
Resource: https://maayanlab.cloud/sigcom-lincs/#/Download

Up-regulated or higher (242):
BCL3, LAMB3, TNFRSF10B, OAS2, PAX5, LY96, HMGCS1, DRAM1, SERPINB5, CXCL13, XPO7, CD9, KBTBD11, PSMB8, CSTA, MCOLN1, TMEM131L, SLC31A2, BMP2, SH3TC1, MX1, PARP12, DNAJC2, SP110, LGALS3BP,
PEG10, MXI1, DUSP5, LMO3, S100A14, DNTT, FOXJ3, JUND, ZNHIT1, IFIH1, RFTN1, TRIP6, TUBB2A, CRABP1, TUBB2B, RNASET2, ITFG1, PSAP, STK17A, USP18, LCK, KRT6A, EIF2S3, UBE2L6, SIRT3,
TRIB3, KLF7, TMEM140, IFIT3, BLNK, USP9Y, JAG1, CHI3L2, NEBL, SCPEP1, FASTKD5, TCF4, MVP, KRT17, MTUS1, CXCL10, GPRC5A, CSRP2, GLTP, GULP1, HMBOX1, RSAD2, LBH, SMCO4, DENND1B,
SSR3, CCNG2, CX3CR1, NCF2, ARHGAP25, BST2, SMAD1, HERC6, IL1RN, RETREG1, UCHL1, ANXA3, MAGEA6, PGGHG, XAF1, CTSL, SOX9, STK39, GPNMB, LIMCH1, SLC35F2, PLXND1, RUNX1, PTHLH, ARPC1B,
LAMA3, CD3D, DDX3Y, TENT5A, SPINK2, LTF, CASP7, ACTB, HNMT, BCL7A, HSP90B1, MX2, LITAF, CAPG, HSPD1, EIF1AY, IFI44, RHOB, PMAIP1, SELENOP, ISG15, MAGEA3, CA2, IRF7, PLAUR,
TP63, CDKN1A, MT2A, TSPAN1, ISG20, OAS1, PLS3, ACKR3, AKAP12, PLXNA1, ISCU, LYST, TKT, IFI44L, ARPC1A, ZNF195, CADM1, ADA, HPRT1, TRIM22, POU2AF1, EGR2, FIS1, EIF5A, HBP1,
AIM2, IL32, FXYD3, ZNF281, KRT14, IFIT1, CDK14, KRT13, HLA-B, ASPN, RPS4Y1, ABLIM1, LAMP3, PSMD9, TNFSF10, GUCY1A1, PEBP1, OLFML2A, VSNL1, TNFSF4, MARF1, ATP6V0E2, KLF6, ANOS1, ENPP2,
ATF3, GOLM1, VAMP1, THBS2, LAMC2, AFF1, RGS5, CHGB, NDFIP1, RAI14, SLC25A46, GADD45A, IL13RA2, MTA1, SPRR2B, GEM, NEFM, DEPP1, IFI27, SYT1, SPRR3, LRRFIP1, SULT1C2, DSTN, RRAGD,
C1S, TOX, IL2RG, ZMAT3, IFNGR1, OLFML2B, PNMA2, PXDN, MARCKSL1, TAP1, GRN, SPRR1A, CSTB, IFI16, MAB21L1, TTC39A, OPTN, SPRR1B, BIK, PALLD, RHCG, SPARC, NDRG1, CYB5R2, NTRK2,
JUNB, LRRC15, SAT1, GAL, HOPX, AEBP1, CIAO3, CD37, GNAS, NAMPT, KDM5D, EMP1, DNAJA1, IFIT5, EGR1, MCL1, MAF

Down-regulated or lower (246):
IPO5, PLK1, CDC20, ICMT, PDZRN3, SMC1A, ADGRG2, OIP5, PDZK1IP1, ACTG2, CACNA1A, SLC25A11, CNN1, MRPL20, SRC, SORBS1, KLHL23, CYTIP, NEK2, TMEM158, THYN1, NEIL3, NXN, GYG1, CEP57,
PAN2, CASP1, PBX1, CCNA2, CASP10, INPP5A, PEX11A, EMP3, CYP39A1, CNR1, CHMP4A, CDKN2C, SEC23A, MYOT, RPS6KA5, LMNB2, BCHE, DEPDC1, KCND3, RPA3, MYBL1, ZBTB18, CCNB2, PRIM1, PKP2,
PSPH, GALC, STK10, ARL3, CHN2, KAZN, ASRGL1, TIMP4, RARRES1, KANK1, TRIM44, SYNM, GADD45GIP1, TMEM14B, DES, HDC, UFL1, OLFM4, CNIH4, HAT1, DUSP3, ENO3, SPC25, KIF14, COQ2,
TMEM231, COXFA4, RAD54B, CYP3A4, UBR4, EHF, PDLIM3, DCXR, MRPL58, PUDP, EFNB2, MIF, SST, SHMT2, VRK1, TIPIN, SI, NIPSNAP2, ATP2B1, FBXO21, KRT10, CCR2, WWP1, PPP1R2, FCER1A,
IL1R1, SLC37A4, HSDL2, LYRM1, LAPTM4B, ACTC1, IDH2, REG3A, HS2ST1, MSRA, SLC35E2B, PCCA, EMC9, UTP14A, PYCARD, TMEM38B, RAD21, HOXB6, ARFGAP3, MCM9, MOK, KIF20A, NACC2, ITGAE, MT1M,
PDLIM5, NDC80, NRP1, NUP85, EXOSC8, REG1A, ABCC4, CDK8, TCF21, TNNI2, MAP3K5, CENPX, CDCA3, PEX14, NDUFA6, HMMR, FBXO5, ANPEP, PCP4, ESPL1, ZNF226, DLGAP5, TSPYL5, PRC1, DEPTOR,
TMEM109, CLEC10A, SMAD3, LCN2, DSCC1, SPRY1, FAM168B, MGST2, PID1, WT1, RERE, ATF1, NXT1, HOXB2, LGALS1, INAVA, PTGER2, CRISP3, POLA2, TARDBP, PPP1R1A, SPINK1, KIF23, CPVL, FJX1,
CHRDL1, CCND2, MTRR, NDNF, CLPX, EFHC2, CDC7, PSRC1, SRGN, ZCCHC10, FLNC, CLCA1, RXYLT1, CDKN3, SUV39H1, MAP4K3, MECOM, LTBP1, NUSAP1, PLN, DMBT1, NR2F1, HLA-DQB1, MGAM, USP1,
RBP1, LYPD1, CD320, ACSL5, LYPLA1, YEATS4, RACGAP1, SOX17, NTS, PIMREG, SLC24A3, GNA11, NFU1, MEIS1, NOTCH2, PCK1, ATP1A1, TSPAN12, HADH, MEIS2, CRYM, TMEM106C, ATP1A2, MUC16, REG1B,
MYH2, SCGB2A1, PPP1R3C, KRT20, SNRPG, DEFA5, MUC2, RNASEH2A, PTGS1, SMTN, TCEAL2, CDC42EP3, FOXF1, TST, UTP18, AHR, PDZK1, DEFA6, MB, CDCA8, TOR1A
